EX229_A-427
Homo sapiens, Harmonizome dataset Tahoe Therapeutics Tahoe 100M Perturbation Atlas

EX229 perturbation in A-427 cell line (Tahoe Therapeutics)

Set type: drug perturbation
Association: gene-drug perturbation associations by differential expression of gene following drug perturbation
Measurement: gene expression by RNA-seq

Increased expression (100):
HSP90AB1 SCD DCBLD2 SERPINB2 NPM1 ITGB1 EEF2 HNRNPA2B1 ADIPOR2 PCBP2 PABPC1 RAB7A ASPH EIF3A ENO1 DNAJC5 HNRNPA1 EIF4G1 IPO7 TPM3 USP34 LRPPRC EIF4A2 MACF1 DST
EEF1A1 FXR1 HNRNPU HSPA8 EIF4B HUWE1 FAT1 POLR2A HIVEP2 XPOT PSMD2 TXNRD1 FNIP1 PCDH9 HSPD1 SERBP1 HSP90AA1 ARRDC3 HDAC9 CCT5 HSPA4 BRD2 HSP90B1 NAP1L1 UBR4
PRKDC USP9X ANXA1 DSCAM CLTC SPAG9 SPTBN1 DIP2B FUBP1 EIF4G2 SET PANK3 CCT6A SLC38A1 YAP1 VTI1A LRMDA PEG10 PDIA3 USP14 HSPA9 NSUN2 VMP1 IMMP2L CANX
DSPP RPL11 P4HA1 AKAP12 AFF4 LDHA UHMK1 EPHA6 HNRNPM ERRFI1 EEF1G ITGA2 ANK2 GSK3B ASAP1 WDR43 TFG SMCHD1 TAF7 WWOX HNRNPH3 GPBP1 CPOX PRRC2C APP

Decreased expression (100):
GAPDH, TMSB10, SEMA3A, ZBTB20, NLGN1, MYL12B, FTL, DPYD, CELF2, YBX3, DLC1, SMURF2, SLC38A2, ERBB4, CNRIP1, BCAS3, RPLP1, ACTG1, LMO7, ALDH1A1, PFN1, SYT1, BIRC6, CCN2, TEAD1,
ARL6IP1, CUBN, NFAT5, EDARADD, PTMA, CLDN1, FBXL20, RPS24, EGR1, ZNF804A, HSPA5, NUCKS1, PTMS, GNAS, NR5A2, RPL35A, FBXO11, PDE4D, RPS8, TFDP2, HMGA1, HSPB1, GNB1, CCND1, SMC4,
RASAL2, H1-0, RPS19, SRGAP1, CRIM1, EDN1, CSGALNACT1, FSTL5, CARD16, TMEM123, ROCK2, S100A6, KLHL24, SLC2A3, MGAT4C, AKT3, NCEH1, RPS6KA5, PACS1, RPL37, PCDH7, LOC112694756, VGLL4, TFPI, CAVIN1,
ATP5F1B, UBE2D2, PRR16, ABI2, DKK1, RPL36, SNCA, MAML3, UBE2E2, KLF6, ANKRD28, RPL34, RPL26, PPDPF, AHNAK, MDM2, LATS2, RBMS3, RPS21, SPIDR, BMPR2, VCL, PPP3R1, RPL27A, NFE2L2
